Organism: Homo sapiens
Source: Harmonizome dataset LINCS L1000 CMAP Chemical Perturbation Consensus Signatures
Set type: small molecule perturbation
Association: gene-small molecule associations by differential expression of gene following small molecule perturbation
Measurement: gene expression by L1000 assay

Increased expression (215):
MRE11 NEK9 NYNRIN CDR1 MN1 LTA DDB2 ZNF587 PDK3 SERTAD3 SCARA3 H2AJ LTBP2 TNFRSF9 DDX52 MAP4K1 FYCO1 HOXC10 CFH CGA EBI3 ANKRD26 SLC34A2 AGMAT H2BC15
OXCT1 SHOX ZFHX3 PCMT1 ZNF334 ASXL1 IFI44 AP2B1 UPF3B CBX1 ATXN1 IL1R1 TRAF1 SIX1 HLTF RPL32 AREL1 IFT22 PLA1A ECH1 LRCH3 ANKZF1 BPIFA1 IQSEC1 DOCK1
MID1 MTOR VGLL3 MATN1 EXOSC10 DRAM1 HMGCL GPR171 MXRA5 DDX1 MARCHF6 LIMA1 EXOSC7 CRTAC1 FOXC1 MRFAP1L1 MINDY2 CCL22 RSAD1 MAVS BMP1 CPD WFDC2 HTRA2 IRGQ
UPK1B INVS TBC1D2 LY75 HOXC13 PTPRU CCDC25 FHIP2B SLAMF1 FHOD1 BCL9 BATF3 DUSP10 DNAJC16 PLCB4 VIPAS39 LRBA ALDH18A1 CYP1B1 GPRC5C PRPS2 CBR3 CCT6A ME3 SIX3
ZNF318 HLA-DMA ANKRD40 TANC2 FBXO22 IFI35 SFTPB PMCH BICC1 POLG2 ADARB1 PLAG1 MEAK7 ADAM12 STX17 MUC5B PNPO WIF1 ZFYVE26 ABCG1 ATP7A PTGIS FGFR1 GRAMD2B MAB21L1
LGALS14 PAM GLT8D2 GOLGA1 OSR2 QPRT QSER1 FBN1 TMEM212 PIEZO2 SLC12A7 SLC35E1 ENDOD1 LRP1 SFTPA2 DNAJC12 SCCPDH TOMM34 MED12 FAT1 KDM4D CD226 IL27RA GCFC2 MCM3AP
DRD2 EFEMP1 LAGE3 ANGEL2 SEC31B ITSN1 ZMYM2 PIAS3 CTPS2 MBD1 MTUS1 CYP1A1 TMEM131L GOLM1 GNRH1 SACS IFI44L C1RL LY6G5C DAG1 FNBP1 DCAF1 SLC25A20 HMBOX1 KLHL3
CCZ1B GFRA1 SMAD6 PEX5 MON1B SLC66A3 CACNA2D2 PAOX AKT1 WRN SAP30 SZT2 POFUT1 CASP6 SEM1 PAEP STAT5A IZUMO4 CDKN2A XYLT2 SCGB1A1 PODNL1 CROCC HIP1 BPTF
PLEKHF1 MAF HLA-DRB6 PDZK1 ACSF2 RASSF9 INTS9 KATNIP STS SYNPO THBS3 ABCC4 LIMS3 EGFR SIX2

Decreased expression (222):
CFL1, ADGRA3, SERPINB2, SLC17A6, MSRA, KLF2, SCAMP5, DOC2A, CYRIA, ELAVL4, LILRA2, DENND2D, IL1B, RASGRP2, CA4, HAO2, KCNJ6, CCL23, ELAVL2, CLC, ZNF835, ERC2, RNASET2, AAMP, S100A12,
MOG, ENOSF1, FCGRT, BPI, MS4A3, SIGLEC5, NELL1, GPRC5D, CXCR2, GNG3, CRYAA, HPCAL4, FCER1G, NLRP3, KRT10, FCN1, LSR, ZER1, SLC8A2, VSNL1, GYPC, TUBA1B, SH3GL2, S100A6, TJAP1,
CCK, TCEAL2, DEFA4, IL1RN, IFNB1, FCMR, PGLYRP1, SATB2, TMEM38B, CALB2, PARP8, RNASE3, ZNF787, RFPL1S, FXYD6, PEG3, NDUFB4, PADI2, USP2, CEACAM8, TREML2, RUBCNL, OAZ1, GRM2, CA14,
S100G, TLK2, TRHDE, KBTBD11, ZFP36, NMU, CLCA4, GLS2, MUC2, SERF2, LHCGR, INSL5, CACNG3, TUBA1C, SERPINB10, RPS14P3, TADA2A, LILRA3, RPL39, GGTLC2, GET1, CDC42EP2, TLR8, RFPL3, SH3YL1,
CPNE6, NME8, BAIAP3, ACTN2, BCL11A, ADCYAP1, ITIH2, CKAP4, MOBP, MPO, GFRA4, CD200, H1-10, DYSF, BBOX1, CADPS2, APOL5, ATXN7L3B, ADAP1, MNDA, BCAS2, ANXA3, AOAH, HOXA4, P2RY13,
GPR37, EHD1, RNF130, FPR2, ESM1, NEUROD6, NELFCD, CYP4F3, ECHDC2, ASRGL1, RPS21, S100A7, PLCL1, FCGR3B, PSMA7, HIRA, ZNF204P, MYBPH, SLC17A7, KCNB1, CTSG, SRY, NECAB2, ATAT1, GGA1,
SNU13, NKX2-2, SPINK4, IFNA10, RNF126, IGSF1, ST3GAL6, NCAN, SIGLEC7, EPHA5, CFLAR, MCUB, GMEB1, MTHFD2L, CD177, TMPRSS11E, E2F1, RNF128, GNG5, NR1I2, DLG2, KHK, CCRL2, PLBD1, CD33,
CADM3-AS1, ZNF804A, PIK3CG, MYH8, KCNN2, PADI4, CDC34, DHDDS, PFKFB2, SNCB, ANKRD34C, SIRPB1, FST, GABRB1, AUNIP, FABP7, ADGRB3, GRIN2B, NUDT11, SRSF5, LDB2, PRDM14, PDE4B, PIMREG, PTMA,
PNPLA2, RNASE2, RPS11, MAD2L1BP, HPCAL1, TAGLN3, DUSP9, CAMKV, SLC10A2, KRTAP5-8, FUT9, LY6H, SERPINI1, KLK13, P2RX1, MC4R, SOX2, ATP5PD, IGLL1, DRD5, ARHGEF4, LEFTY1

Gene list: BRD-K97183783
